Carbetocin
Homo sapiens, Enrichr library LINCS L1000 Chem Pert Consensus Sigs

Set type: genes differentially expressed after treatment with a drug or compound
Resource: https://maayanlab.cloud/sigcom-lincs/#/Download

Up-regulated or higher (240):
ACSL1, ADARB1, ADRB2, AGPAT5, AGRN, AHR, ALOX15B, ANGPT1, ANKRD6, ANPEP, AOX1, AP5M1, AQP9, AREG, ARHGAP6, ARHGEF3, ARPP19, ARPP21, ASPM, ATAD2, ATP5MC3, ATP6V1H, BASP1, BMP4, C7,
CAPN1, CAPZA2, CASP8, CAV1, CAVIN2, CCK, CCN1, CCR7, CD200, CD55, CDC42EP3, CDCA4, CDT1, CELF2, CEMIP, CHGB, CLCA2, CNIH1, CNOT4, COMP, CREB3L2, CSGALNACT1, CSTA, CTSB, CTSH,
CYCS, DAPK1, DEPTOR, DHRS2, DHRS3, DNMT1, DSC3, DSE, DTL, DYNLT1, EBAG9, EIF4G1, EOGT, EREG, ETFA, ETS2, F5, FBXO21, FDX1, FH, FHL1, FILIP1L, FLRT3, FOXO1, FSD1,
GABRE, GGA3, GLRX, GNAI1, GNG11, GREB1, GRK5, GSTP1, GTF2A2, GTF2H3, HACD1, HBB, HDGFL3, HIC2, HIPK1, HLA-DRA, HOPX, HOXA10, HOXC6, HSD11B1, HSPA4, HSPA8, HSPH1, IARS2, ID1,
ID3, IFITM3, IFRD2, IFT57, IKZF1, IMPDH2, INHBA, IRS1, JPT1, KCNN2, KLK10, KLK11, KPNA3, KRT23, LAMB1, LEPROT, LMNB1, LRRN3, LSM5, LYZ, MAD2L1, MAOA, MAP3K5, MBOAT7, MEIS1,
MGAT2, MID1IP1, MMD, MN1, MRPL15, MRPS7, MTERF3, MYBL1, MYOT, NBPF10, NEK2, NFKBIA, NID2, NMU, NOP10, NPY, NR2F2, NRGN, NRIP1, NSG1, NT5E, NUDT11, NUP85, NUSAP1, OPN3,
OXA1L, PANK3, PAQR4, PCCA, PCLAF, PCNA, PDE8A, PEG3, PKM, POLE2, POLR1D, PPP2R5E, PRKAG2, PRKAR2B, RAPGEF2, RBFOX1, RBM15B, RBM3, RBM7, RFTN1, RGCC, RGS2, RIN2, RRM2, RTN2,
S100A11, S100A7, S100A8, S100A9, SACS, SCGB1A1, SELENOT, SELENOW, SERINC5, SERPINF1, SFTPB, SGK1, SINHCAF, SLC25A37, SLC25A46, SLC30A1, SLC31A2, SLC34A2, SLC38A2, SLCO4A1, SMC1A, SMURF2, SNAI2, SPTSSA, ST3GAL5,
ST6GAL1, STAR, STMN2, STMN4, SUCLA2, SUV39H1, SV2B, TAGLN2, TBC1D31, TCAF1, TCF21, TFPI2, TFRC, TGFBI, TGM2, THBS1, THOC7, TIMM9, TMEM123, TMEM43, TMEM70, TMSB15A, TNFRSF21, TOP2A, TPM4,
TPPP3, TSC22D1, TSPYL5, TXNIP, TYMS, UBE2B, UCHL5, VCAN, VSNL1, VWF, WASF1, WIF1, YBX3, ZBTB16, ZBTB18

Down-regulated or lower (244):
CXCL3 BDH2 SLC67A1 CORO1A CD52 ARMCX6 ITM2A PLOD1 BHMT PTX3 AMACR FBP1 SLIT2 MXI1 POLR3B SERPINI1 PBX1 RBP1 FABP7 EPCAM NEBL BLNK HSP90B1 FCGBP BEX3
SOX9 PWP1 CRELD2 LRP4 GPX3 CAMP HMGN5 BBOX1 CCL4 FGF2 REPS2 HDAC9 BHMT2 LTB BBX KCTD14 CCDC86 LMO4 NFATC3 GSTA1 GATM MAST4 PPP1R3C FAR2 SORT1
MUC5AC ASNS KLHL21 SCGB2A2 A2M RBKS SOWAHC JAG1 COL5A2 SDF2L1 MSX1 GALNT6 TACSTD2 CST7 TYRP1 TBCB TCN1 OLFML3 SQSTM1 ECHDC2 GNAS APBB2 CLIP2 GIMAP4 BTN3A1
FAM110B PBLD PDIA3 PLAT PDZK1 GNA11 UGT2B28 IFRD1 COL9A2 TMEM45A TENT5A CHEK2 DEFA4 CTH AK4 TTC39A MXD4 SNX7 TFF3 MYLIP ERP29 QDPR AZU1 CHI3L1 POSTN
VCAM1 VNN1 MXRA5 HMOX1 SELENOP SLC2A10 GZMA ARL4A CFB PIK3R3 TPBG PSMB7 COL3A1 CTSG ADD3 SPINT2 EFNB2 MCUR1 CX3CR1 ATP2A3 TOR1A CHAC1 PLCG2 SYNM SERPINB5
RCAN1 CYP4F3 BHLHE41 PADI2 MT1F PTN NR1D2 GSTM3 TNFSF10 MBP NQO2 CXCL6 INHBE IDE CUEDC1 MICALL2 UCHL1 CXCL9 COL4A5 SERTAD2 IL6ST TMT1A MMP7 SELE SOD3
ZNF91 PECR ALDH3A2 DDIT4 CLU PJA2 GFRA1 TMEM47 RET DNASE1L3 ENTPD1 SULT1C2 NOVA1 CXCL14 LTF CCL5 PAK1 KDM3A LGALS3BP ARG1 EEIG1 COL1A2 AGR2 BABAM2 AKR1B10
PUF60 MYCL DNAJC12 BPI DACH1 P2RX4 FGFR1 ADGRG2 RCN1 PLAAT3 BTN3A3 NAP1L2 OLFML2A CCR5 CX3CL1 LYPD1 NRCAM PHGDH ABCC5 CREB1 JMJD6 CEACAM8 IFI27 EIF5 PSAT1
GNPDA1 PIP4K2C TNFAIP6 IL2RG TSPAN13 COTL1 LRIG1 DCLK1 MTCL1 CBR3 PIPOX CALML3 ETV5 TRIB3 VAV3 ZBTB38 C1S AAMDC FGF1 ASCL1 FRS2 ZIC1 CHMP4A ANXA10 PER3
DDIT3 STC2 PLBD1 EPN2 GPM6B PLEKHB1 FBLN5 SCUBE2 RPP40 SPINK1 MOXD1 AZGP1 SRPRB JCHAIN EDF1 MFAP2 DDAH1 PRSS21 TUFT1
